Gene list: CELSR2 knockdown 96h MCF7
Species: Homo sapiens
Database: Enrichr library L1000 Kinase and GPCR Perturbations
Set type: genes differentially expressed after knockdown, knockout, mutation or overexpression of the named gene
Resource: https://clue.io/

Up-regulated or higher (300):
MAB21L1, NOC2L, NR6A1, TRAV8-3, ZFP64, AGRP, EZR, TRMT9B, TEFM, NPEPL1, FLCN, DPEP2, RPL11, NOP56, KRT4, NOX3, FASN, FAH, CWC25, MNAT1, ARHGAP10, TFB1M, PSMA4, IRS4, SLC25A5,
RNASEL, TNFAIP1, CNN1, LOC100272228, PIP4K2B, KMT2D, TAS2R3, CTNNAL1, HEXA-AS1, PTPN22, PDCD6, PPIP5K1, PCID2, ALG5, CUTC, LCT, EFCAB6, PORCN, CYTH2, GTPBP4, CCNA1, TIPARP, OR2J2, PSME3IP1, HTR2C,
HYAL4, FOXN2, SSX5, PAFAH1B2, MAGEA8, PRPF31, CDH15, AOC2, RPL7, LOC100288594, TMPRSS15, NBN, TRIM15, KLHL21, UTP20, MBTPS2, ARF5, DPM3, RPL3, MYO7A, CARD8, HYDIN, MVK, NPY2R, DGLUCY,
RPGR, RPS4X, DKFZP434C153, PRM1, SAA3P, ATP2B3, SUMO3, EPHA5, CADM4, CFAP70, GALNS, SMURF1, SSX3, S100A2, MYL12A, FAM204A, STRA6, PRMT5, CABP2, TCTN1, DET1, DPM1, MYO1F, CLCN2, GPR45,
LSP1, SLC35C1, MSC, RIT2, TCTN3, FCAR, VAPB, PIGR, PPID, RALB, PTCH2, RBMS2, SKI, CUEDC2, AAK1, SLC6A4, MAP3K1, YWHAB, PIK3CG, RRBP1, LOC729164, VAMP4, SKIC8, SNX6, RGSL1,
IFT54, DNAAF1, DALRD3, HOXC8, GFOD3P, FBXO22, QKI, DNAL4, EIF3M, CRYBB3, HCAR3, KCNK15, TOMM22, ACYP2, RPL21, ADAM20, HERC6, TEP1, HAX1, STOML1, ZNF639, HSD17B11, NOS3, SNRPA1, H2BC13,
TXNRD3, GH2, FEZ2, APOBEC3C, PLCG1, AMHR2, ESRRA, LOC100130331, PLCB2, RASSF4, OAS3, TRMO, KPTN, SKAP2, ZNF226, ENTPD7, ADAM7, FAIM, MAPK1IP1L, KIAA0586, LAMTOR3, CT55, PDCD11, LIMS2, CORO7,
MAPK8, SERPING1, HTN1, EPPIN, RNASEH2B, TNNT2, OR52A1, GDF2, KDELR3, PCNX2, CETN3, OPLAH, ZNF518A, ARL4D, SRSF5, CFAP74, IFNA6, EIF3B, NEUROG1, OR7C2, GABARAPL3, SUCLG1, MGAT3, CDC14A, ZCWPW1,
ZBTB43, FOXD2, ACAP1, UTY, DESI1, NLE1, PUS7, ACTR1A, RNF141, TRGV5, POLR2D, UBE2G2, TBKBP1, FAM120C, PARP3, FIS1, CHRNB4, ATXN3, POLR2A, SLC25A3, COX15, MRPS16, CCDC85B, ADPRH, CFLAR,
ZNF276, CHMP5, RDH8, FCGR1A, WASF3, RNF10, SACK1E, DHX38, FADD, WAS, ADRB3, GRIK5, SPATA20, CMTR1, TBC1D2B, COL19A1, GPATCH3, PSG2, WWOX, TMEM38B, ARHGEF1, DACH1, ARL3, KLHL29, SOX15,
DNAH3, ARPC5, LOC100499177, SMO, SIX1, ATP11A, ADAMTSL2, PHKA2, COX7A2, SCAND2P, MBL1P, SPACA9, TLX2, ZMAT5, RPL35, TSGA10, HS6ST1, IGF1R, SOAT1, TMEM161A, RNPEPL1, FASTKD4, DHX34, DDX24, ANXA2P3,
GLI3, RER1, BEGAIN, PRR7, ARAP1, CASZ1, KATNB1, TRAF6, GPR143, CYSLTR2, KIN, SLC22A4, ZNHIT6, SPINT3, GGA3, HNRNPUL2, DUSP22, RPL29, RNF44, PIK3R5, PIK3R4, PHLDB1, AURKC, SMU1, LILRB3

Down-regulated or lower (300):
GNPAT, AGO3, ADSS2, DEGS1, ITM2C, RWDD3, WDHD1, SH3GL2, PLN, GP6, H4C1, LLPH, EXOG, TACC1, PICALM, GTSE1, RPS6KB1, PIAS4, POLQ, VHL, TSPAN9, RAB21, SETD2, POLR3E, SPATA6L,
GP2, ATMIN, COPS3, PCDHA2, SLC45A2, OR3A1, N4BP2L1, GIPR, ATP5ME, H1-1, ARAP3, EMSY, BHLHE41, SEPTIN4, ZMYM4, APEH, ABHD8, LPAR4, ANP32CP, TMEM151B, DPY19L1P1, MSH6, CER1, TOP3B, E2F1,
IL25, HACD1, NOL9, ZBTB11, KIF23, RAD54L, SLC38A2, UNC93A, CCDC177, OR1E1, SLC4A10, KRT9, MARK3, ADAMTS6, MTCL2, TSPO2, IPO9, ADAM3A, CRB1, LSM14A, ICOS, CARS1, FYN, PCDHA10, FETUB,
ANKS1B, TDG, F11, MOB1A, MAU2, CYP2D6, EI24, PUM1, CCDC87, FBXO21, EIF4E, CDT1, RSRC2, CLDN14, DLEU1, MTSS2, NMBR, PNLIP, MASP1, NEU3, UGGT2, CDY1, GTF2E1, P2RX2, MIR622,
NPEPPS, ZFP36L1, MTHFD1, ATP6V0B, CROCCP3, TRIM10, STAMBPL1, ZNF440, ERP44, PCSK1, TSPAN5, NRIP2, CTRB2, CDH20, CAMK2B, KRT83, TOR1A, HES2, SLC6A1, TMEM8B, PANX1, EDEM3, PCDHGC3, APC, ATG3,
ZNF770, ASF1B, EEF1E1, TG, CLCN7, GET3, ANKRD53, RAB40AL, HJURP, KCNJ4, CCL16, BRSK2, GALR1, HSF2BP, LEMD3, POGZ, ATP8B2, PKN2, CDC45, AKR1D1, CACNA1E, MMP1, SLC37A1, PCDHB17P, INPP5B,
CDX4, ZBTB3, SV2B, FGF16, YTHDF1, KIF13A, CDCA8, H2AZ2, POPDC2, UROD, GPR171, KIF21B, SCGN, NFKBIA, MARS1, F13B, PDE6C, AASS, SOX14, LIMK1, NRXN3, RLF, TSR3, KCNQ4, LGI2,
MRPS22, PAGE1, ZNF221, GAN, SAXO6, LAPTM4A, SLC1A2, KHDC1L, KIF22, MEA1, FGF14, SCPEP1, GCA, NSD3, SSR1, OTOF, CC2D1A, SUCO, POLR3K, MICU1, KRTAP2-4, KMT2A, ACTN3, HSPA4, MPHOSPH10,
TUBB7P, HOXB1, DPYS, ERBB3, OPRD1, MCM4, TAS2R1, HNF4A, GATA2, SERPINB13, TIMELESS, KRT3, ADAM19, UTP25, SLC2A4, SLC1A6, GHSR, DENND4B, MYH13, CSK, RANBP9, OLFML2B, ZNF764, TRBV10-2, SORBS1,
KANK1, TEDC2, OPRM1, SLC25A11, RYR2, LEF1, EPM2A, DOCK10, KDM5B, NOP14-AS1, ABCC8, TLR8, RFC5, KIF5C, JPH3, AQR, ZBTB7C, CACTIN, ATG2B, IFNA8, ZWINT, RAB7A, DCHS1, PNPLA3, PRODH2,
BTBD7, IL17RC, FANCA, HMGCS1, CEMP1, GPR22, CLSTN1, BABAM1, PGAP1, CHD1, ELK3, MED16, TRMT112, PRRG3, LRP8, EFCC1, CD9, POLR2E, EEF1AKMT2, CNMD, GRM2, PCDHA9, CLDN9, CDKL5, FAM114A2,
COA7, ATXN8OS, H2AP, PI4KA, EDDM3A, SARDH, RDH16, TRAPPC3, TACR2, ERC2-IT1, PCDHGB6, MRPL41, TELO2, EED, DCTN1, NR2F6, RBBP9, AKR1A1, GPR161, ZNF668, IGKV1D-8, CEP97, TIA1, PTPN3, CACNG2
